Organism: Homo sapiens
Source: Enrichr library MCF7 Perturbations from GEO
Set type: genes differentially expressed in MCF7 cells after a perturbation
Resource: http://www.ncbi.nlm.nih.gov/geo/

Up-regulated or higher (189):
ASB9, SMIM1, PLEKHF1, PCDH10, GALNT7, NCEH1, FHDC1, ARHGAP39, SGPP2, PARP12, ALDH6A1, FAAH2, ANKRD20A9P, ZSWIM5, TBC1D2, TCHH, C8orf44, APOD, KCNJ2, MME, NUDT16, ATP2C2, PARP9, CYP2J2, SUSD1,
PSCA, KCNN4, SEMA3E, RTN4RL1, SP6, PALM3, PPFIBP2, EGR3, SUSD2, LY6G5B, TBC1D3H, KLHDC8B, GPATCH2, TOB1, LOC100506748, HEXIM2, LTBP1, DMKN, FAM110C, OR7E14P, P2RY6, HILPDA, BAMBI, H3C2, EFHD1,
ABCG2, SPANXA1, CEP15, LRRC8E, UPK1A, ALAD, LOC155060, ANKRD34A, PREX1, RPTOR, HECTD3, BCAR3, TCF7L1, CXCR4, LOC154761, LOC100507291, GRB14, SPANXC, PCSK2, SPCS2, ANKRD35, PLEKHA7, LGALS3, ZIC3, KLK11,
DDX43, FUT1, LRP2, CMPK2, FAM226B, SLC16A14, EYA2, BCL3, GALNT6, GRHL3, LITATS1, RND3, MATK, CCT6B, CLUHP3, SULT2B1, KCNN2, IRX4, FAR2, PLEKHF2, CLEC2D, ZNF750, NDP, ST3GAL1, PELI2,
TRPM4, MORF4L2-AS1, CSTA, TCEA3, OAS1, TNFRSF11B, S1PR3, UPK3B, ARHGEF16, CRISP3, KLHL13, SLC22A4, IFI44L, DDX60, SLC4A8, TARP, LOC151878, RAB27B, LINC00400, CREB3L4, BEX4, PDP2, LOC100505490, VIPR1, NRK,
CLGN, IFI6, MX1, ZNF850, GPR160, HINT3, LOC100506922, TPK1, FAM110B, ZC3H12A, SPATA17, ZNF423, ABCB1, CDK20, CCN2, FDPSP2, ZNF572, SERHL2, ETHE1, LOC100510542, RXRA, USE1, SERHL, DOLK, NFKBIA,
ZFYVE19, LYPD3, RRP7BP, LOC100131015, ALDH4A1, ABCG1, SHFL, TRIM6-TRIM34, H2AC7, ZNF137P, OTULINL, SELENOM, IFIH1, LOC100506497, ATP8B1, OAS3, CERS4, ELF3, NELL2, ACHE, NEDD4L, SOX9, ATP6V0A4, OXTR, GCNA,
ATAD3B, KAT2B, ZNF329, CHST14, SALL4, GDPD3, ARHGAP18, VTCN1, LOC100509764, ZBTB25, IFIT1, DRD1, INPP5J, IL1R1

Down-regulated or lower (411):
KNTC1, FEN1, RAD51C, OLFM1, GDAP1, SLC36A4, LY6D, NEMP1, CKLF, PBK, CA12, LINC00173, TOLLIP-DT, DSN1, MAD2L1, SGK1, HMCN1, RNASEH2A, RFC3, CA2, TTK, RMST, MYO16, ITPK1-AS1, DHFR,
IRS2, ZNF516, ZWINT, SPC24, ADIPOR2, CDC7, NRCAM, C1orf226, NR2C2AP, MAOA, FBXO5, PKIB, KNSTRN, MGP, LOC100288985, PNP, INPP4B, STARD13, OIP5, RERG, COL12A1, HLA-DRB3, NCAPG2, LYAR, SGO2,
UBE2T, GINS3, AURKB, ASF1B, CENPA, FHL1, RRM2, E2F7, RFC5, TUBA1B, IER3, CHEK1, UNG, PEX11A, MCM8, POLQ, ZWILCH, DSCC1, CDC20, HEBP1, PRC1, LOC100506847, POP1, H2AZ1, ALMS1,
DSG2, SPC25, DUSP2, SLC27A2, FABP5, SLC35C1, RLN2, CHRNA5, CBFA2T3, POLE, PLK4, LGI1, TSKU, NRM, TMEM164, SYNPO2, DONSON, CENPH, TUBB4B, AOPEP, BIRC5, IRS1, SFXN2, MYBL1, FANCI,
KIF11, PTPRG-AS1, MTFR2, HLA-DRB5, YBEY, ELP2, RAD51AP1, ANKRD54, ITGB6, LINC00052, MELK, RECQL4, IFNL2, CENPK, PSMB8, GMNN, CCN5, MCM6, MREG, SLC26A2, RFC4, KIF14, BRCA2, HSPA4L, HELLS,
RPS16P5, GINS1, IGFBP4, ATAD2, NUP155, CAV1, CCDC86, EMC3-AS1, NDC80, PPM1K, SEMA3C, TRIP13, OVOS2P, UGCG, PCP4, ITGB5, TEX14, NUP107, HOXC9, BOD1, XBP1, TPBG, H4C3, GEM, LRP8,
RFC2, RASGRP1, SLC25A25, DKFZP586I1420, SLC6A14, SPAG5, COL21A1, CENPN, NCAPG, PXN-AS1, FHL2, C4orf46, PLK1, FIGNL1, HSPB8, REEP1, RAB31, PCLAF, NUSAP1, GPR68, GPAT3, PPM1E, MASTL, UBE2C, SUSD4,
PHF19, LOC100506325, DSCAM, SACK1D, RMI2, TUBB, TYMS, LOC100130219, BARD1, GLA, LOC728061, BRIP1, DNA2, CDT1, NUF2, UBE2S, CDC45, SGK3, SOX3, HAUS7, DDIAS, ERCC6L, NRIP1, SKA3, TMEM64,
SHCBP1, LINC01087, SLC25A15, STC2, AKR1C3, HAUS1, LINC00997, DEPDC1, MYB, NPY1R, CDCA8, TULP4, ENDOD1, SLC29A3, ANLN, SIAH2, CENPE, CDK1, DTL, SLC35E2A, GAS2L3, PCDHB10, MND1, CDKN3, TFF1,
PDCD4-AS1, MYOF, ADORA2A, ALDH1A3, TANGO6, GREB1, MCM2, TGFBI, TUBB6, FOS, DLGAP5, PPM1J, BRCA1, RHOBTB1, DNAJC9, MCM7, KIF18B, LINC00992, ARHGEF28, POLE2, DEGS2, IGF1R, TACC3, STARD4, CCDC167,
CTNNAL1, C5orf34, HAUS8, PIMREG, ATF7IP2, ANKRD6, SFN, MED13L, SLC25A19, MYBL2, CDK2, TMEM181, NPY5R, NUP93, PLOD2, RBM24, ESPL1, TUBB3, WIPF1, GGH, CALCR, CHAC2, ZNF367, CENPL, CEP55,
UHRF1, ABAT, NT5E, WDHD1, MCM5, PIK3R1, BLM, HIVEP3, TREX2, TUBB2A, E2F8, TPD52L1, CENPW, ORC6, KIF18A, TCAP, POLD1, CCNA2, GINS2, GFRA1, CTHRC1, ADCY1, PKMYT1, ZBTB2, DCPH1,
SPDL1, MALRD1, RRM1, KIF4A, CISH, RUMY4, C12orf75, SYTL5, CENPM, LXN, SLC24A3, NHERF1, NECAB1, RACGAP1, CENPU, SLFN5, FOXM1, PRSS23, LNCAROD, VRK1, CXCL12, GPR158, ERP27, PCNA, ZNRF1,
HJURP, PAQR4, CENPO, MCM4, ISOC2, TK1, CD44, STIL, NLRC5, SLC29A1, TIPIN, SMC2, CDCA3, TUBA1C, KIF15, IL17RB, PGR, MIS18A, MCM10, TUBG1, C12orf60, SLF1, PRIM1, CDCA5, LMNB1,
CKS1B, RAD51, MCM3, LIG1, AGO3, ELOVL2, SHISA4, C6orf141, UBE2F, SLC19A2, FAM13A-AS1, HAMP, FANCG, KLF10, RMI1, GASK1B, LOC100133660, BMP5, POLA1, ABCA12, TOP2A, STC1, DPYSL2, AMFR, PSMB9,
RAMP1, MKI67, EXO1, BUB1B, MIR4296, LOC100506501, SPIN4, SULF1, KIF23, EPR1, CCND1, ACACB, CCNE2, PSRC1, CLMB, CDC6, AGR2, LIPE-AS1, FRMD3, LURAP1L, COL5A1, PFKFB3, KIF20A, NCAPH, PRORSD1P,
USP1, CAP2, CDCA7, SLC7A5, SCUBE2, PDZK1, EPS15L1, PDGFRL, KIF2C, MAN1A1, LOC145474

Gene set: ICI-182,780(Fulvestrant) GSE35428 mcf7:334
Study: GSE35428
